BB-65-SY95_10uM
Homo sapiens, Harmonizome dataset NIBR DRUG-seq U2OS MoA Box Gene Expression Profiles

Dose=10uM, 4-fluoro-N-(4-sulfamoylphenyl)benzenesulfonamide, Carbonic anhydrase inhibitor targeting CA1, CA2 (Novartis, 743904)

Link: https://pubchem.ncbi.nlm.nih.gov/compound/743904
Set type: drug perturbation
Association: gene-drug perturbation associations by differential expression of gene following drug perturbation
Measurement: gene expression by RNA-seq

Increased expression (30):
- KISS1 (KiSS-1 metastasis suppressor)
- SCARA3 (scavenger receptor class A member 3)
- RPL30 (ribosomal protein L30)
- RPL18A (ribosomal protein L18a)
- NDUFA11 (NADH:ubiquinone oxidoreductase subunit A11)
- MYL2 (myosin light chain 2)
- CRYAB (crystallin alpha B)
- THOC6 (THO complex subunit 6)
- HDAC5 (histone deacetylase 5)
- GET3 (guided entry of tail-anchored proteins factor 3, ATPase)
- ATP6V0B (ATPase H+ transporting V0 subunit b)
- FAU (FAU ubiquitin like and ribosomal protein S30 fusion)
- LGALS1 (galectin 1)
- ALPL (alkaline phosphatase, biomineralization associated)
- MFGE8 (milk fat globule EGF and factor V/VIII domain containing)
- TGM2 (transglutaminase 2)
- UBC (ubiquitin C)
- C19orf33 (chromosome 19 open reading frame 33)
- POLR2I (RNA polymerase II subunit I)
- TAF7L (TATA-box binding protein associated factor 7 like)
- PTP4A3 (protein tyrosine phosphatase 4A3)
- RPL35 (ribosomal protein L35)
- ZMPSTE24 (zinc metallopeptidase STE24)
- RPL28 (ribosomal protein L28)
- OAZ1 (ornithine decarboxylase antizyme 1)
- RPS9 (ribosomal protein S9)
- IFITM3 (interferon induced transmembrane protein 3)
- TNNI3 (troponin I3, cardiac type)
- TRIM49B (tripartite motif containing 49B)
- C1orf198 (chromosome 1 open reading frame 198)

Decreased expression (53):
C8orf76, CEP76, IMMP1L, TSR3, PDCD11, PGF, DHRS2, VKORC1L1, RAB2A, DPYSL4, TYRO3, SMIM10L1, DNAJC5, UBL4A, CDYL, PTK2, FIZ1, PFDN1, HSPA1A, METTL5, ERH, MBTPS1, S100A10, WWC2, MAPK3,
SNAPC1, CACNB1, DUSP12, HNRNPA2B1, MFSD2A, DCAF8, DCUN1D5, ATXN2, HNRNPH2, DDX55, PSMC2, HAUS7, PARP1, EXOSC10, TRUB2, RAB11FIP5, POTEF, DNAJA1, CDK4, IMMT, KIF3C, SEC23B, UQCRFS1, AVEN, HNRNPM,
NPM1, SALL2, AFG3L2
